# BRD-K28907958_-666_TYKNU_6.0_h_11.1_um

Organism: Homo sapiens
Source: Harmonizome dataset LINCS L1000 CMAP Signatures of Differentially Expressed Genes for Small Molecules
Set type: small molecule perturbation
Association: gene-small molecule associations by differential expression of gene following small molecule perturbation
Measurement: gene expression by L1000 assay

Increased expression (114):
- SELENOP (selenoprotein P)
- IER2 (immediate early response 2)
- STX1A (syntaxin 1A)
- FBN2 (fibrillin 2)
- BTG1 (BTG anti-proliferation factor 1)
- LRIG1 (leucine rich repeats and immunoglobulin like domains 1)
- THBS1 (thrombospondin 1)
- 1060P11.3
- FN1 (fibronectin 1)
- EGR1 (early growth response 1)
- SERPINI1 (serpin family I member 1)
- CDKN1A (cyclin dependent kinase inhibitor 1A)
- NBPF10 (NBPF member 10)
- MMP9 (matrix metallopeptidase 9)
- DPYSL3 (dihydropyrimidinase like 3)
- EPHA4 (EPH receptor A4)
- MAFF (MAF bZIP transcription factor F)
- SLC14A1 (solute carrier family 14 member 1 (Kidd blood group))
- GADD45B (growth arrest and DNA damage inducible beta)
- MAP7 (microtubule associated protein 7)
- JUND (JunD proto-oncogene, AP-1 transcription factor subunit)
- COL10A1 (collagen type X alpha 1 chain)
- IL1R1 (interleukin 1 receptor type 1)
- RELB (RELB proto-oncogene, NF-kB subunit)
- PTBP2 (polypyrimidine tract binding protein 2)
- ISG15 (ISG15 ubiquitin like modifier)
- EMP1 (epithelial membrane protein 1)
- MT1G (metallothionein 1G)
- CAMK2N1 (calcium/calmodulin dependent protein kinase II inhibitor 1)
- PLAU (plasminogen activator, urokinase)
- MIR22HG (MIR22 host gene)
- CCNL1 (cyclin L1)
- VAMP1 (vesicle associated membrane protein 1)
- DMTF1 (cyclin D binding myb like transcription factor 1)
- ID4 (inhibitor of DNA binding 4)
- TPD52 (tumor protein D52)
- CD24 (CD24 molecule)
- AREG (amphiregulin)
- CXCL2 (C-X-C motif chemokine ligand 2)
- SAT1 (spermidine/spermine N1-acetyltransferase 1)
- JUNB (JunB proto-oncogene, AP-1 transcription factor subunit)
- IGFBP7 (insulin like growth factor binding protein 7)
- HMGCS2 (3-hydroxy-3-methylglutaryl-CoA synthase 2)
- PILRB (paired immunoglobin like type 2 receptor beta)
- PPP1R15A (protein phosphatase 1 regulatory subunit 15A)
- IER3 (immediate early response 3)
- NR4A1 (nuclear receptor subfamily 4 group A member 1)
- CADM1 (cell adhesion molecule 1)
- CCN1 (cellular communication network factor 1)
- FZD5 (frizzled class receptor 5)
- DUSP2 (dual specificity phosphatase 2)
- TKTL1 (transketolase like 1)
- BTG2 (BTG anti-proliferation factor 2)
- NR4A2 (nuclear receptor subfamily 4 group A member 2)
- BIRC3 (baculoviral IAP repeat containing 3)
- XIST (X inactive specific transcript)
- SCRG1 (stimulator of chondrogenesis 1)
- JUN (Jun proto-oncogene, AP-1 transcription factor subunit)
- EGR3 (early growth response 3)
- TAF1D (TATA-box binding protein associated factor, RNA polymerase I subunit D)
- COL11A1 (collagen type XI alpha 1 chain)
- EGR2 (early growth response 2)
- OFD1 (OFD1 centriole and centriolar satellite protein)
- DDIT3 (DNA damage inducible transcript 3)
- HAL (histidine ammonia-lyase)
- SRSF7 (serine and arginine rich splicing factor 7)
- NEAT1 (nuclear paraspeckle assembly transcript 1)
- FOSB (FosB proto-oncogene, AP-1 transcription factor subunit)
- COMP (cartilage oligomeric matrix protein)
- CLU (clusterin)
- ZFP36 (ZFP36 zinc finger CCCH-type)
- BIRC2 (baculoviral IAP repeat containing 2)
- CA2 (carbonic anhydrase 2)
- MCL1 (MCL1 apoptosis regulator, BCL2 family member)
- GULP1 (GULP PTB domain containing engulfment adaptor 1)
- DNAJB2 (DnaJ heat shock protein family (Hsp40) member B2)
- SQSTM1 (sequestosome 1)
- CD9 (CD9 molecule)
- SCGB2A2 (secretoglobin family 2A member 2)
- HERPUD1 (homocysteine inducible ER protein with ubiquitin like domain 1)
- EREG (epiregulin)
- THBS4 (thrombospondin 4)
- ATF3 (activating transcription factor 3)
- SEMA3C (semaphorin 3C)
- NR4A3 (nuclear receptor subfamily 4 group A member 3)
- ISG20 (interferon stimulated exonuclease gene 20)
- SERPINA1 (serpin family A member 1)
- DUSP1 (dual specificity phosphatase 1)
- MPO (myeloperoxidase)
- NFKBIA (NFKB inhibitor alpha)
- INHBA (inhibin subunit beta A)
- H2BC21 (H2B clustered histone 21)
- GEM (GTP binding protein overexpressed in skeletal muscle)
- FOSL1 (FOS like 1, AP-1 transcription factor subunit)
- PHLDA1 (pleckstrin homology like domain family A member 1)
- KLF6 (KLF transcription factor 6)
- CXCL3 (C-X-C motif chemokine ligand 3)
- SESN1 (sestrin 1)
- ZDHHC11 (zDHHC palmitoyltransferase 11)
- FOS (Fos proto-oncogene, AP-1 transcription factor subunit)
- ZC3H12A (zinc finger CCCH-type containing 12A)
- ENPP1 (ectonucleotide pyrophosphatase/phosphodiesterase 1)
- ADAM28 (ADAM metallopeptidase domain 28)
- ORC1 (origin recognition complex subunit 1)
- COL6A1 (collagen type VI alpha 1 chain)
- CTSV (cathepsin V)
- GADD45A (growth arrest and DNA damage inducible alpha)
- F2RL1 (F2R like trypsin receptor 1)
- CXCL8 (C-X-C motif chemokine ligand 8)
- TIPARP (TCDD inducible poly(ADP-ribose) polymerase)
- TBX3 (T-box transcription factor 3)
- H3-3B (H3.3 histone B)
- UGDH (UDP-glucose 6-dehydrogenase)
- S100P (S100 calcium binding protein P)

Decreased expression (61):
- SPTBN1 (spectrin beta, non-erythrocytic 1)
- GNPTAB (N-acetylglucosamine-1-phosphate transferase subunits alpha and beta)
- LMO2 (LIM domain only 2)
- PEBP1 (phosphatidylethanolamine binding protein 1)
- TSPYL5 (TSPY like 5)
- PDZK1IP1 (PDZK1 interacting protein 1)
- RIPOR2 (RHO family interacting cell polarization regulator 2)
- LPCAT1 (lysophosphatidylcholine acyltransferase 1)
- MRPL19 (mitochondrial ribosomal protein L19)
- KAZN (kazrin, periplakin interacting protein)
- RPS11 (ribosomal protein S11)
- TRIM14 (tripartite motif containing 14)
- TFPI (tissue factor pathway inhibitor)
- NR2F2 (nuclear receptor subfamily 2 group F member 2)
- CCNA2 (cyclin A2)
- KDM5D (lysine demethylase 5D)
- IL27RA (interleukin 27 receptor subunit alpha)
- PECAM1 (platelet and endothelial cell adhesion molecule 1)
- PCGF2 (polycomb group ring finger 2)
- CENPA (centromere protein A)
- CYP4B1 (cytochrome P450 family 4 subfamily B member 1)
- TM4SF1 (transmembrane 4 L six family member 1)
- OXTR (oxytocin receptor)
- SLC16A1 (solute carrier family 16 member 1)
- TNS1 (tensin 1)
- PCNA (proliferating cell nuclear antigen)
- PTPRN2 (protein tyrosine phosphatase receptor type N2)
- EIF1AY (eukaryotic translation initiation factor 1A Y-linked)
- KANK1 (KN motif and ankyrin repeat domains 1)
- SNX10 (sorting nexin 10)
- ERBB2 (erb-b2 receptor tyrosine kinase 2)
- NMU (neuromedin U)
- TMEM97 (transmembrane protein 97)
- JPT1 (Jupiter microtubule associated homolog 1)
- TYMS (thymidylate synthetase)
- MAGEA6 (MAGE family member A6)
- HSPA8 (heat shock protein family A (Hsp70) member 8)
- FXYD2 (FXYD domain containing ion transport regulator 2)
- POLR2I (RNA polymerase II subunit I)
- PROM1 (prominin 1)
- B3GNT1
- TAL1 (TAL bHLH transcription factor 1, erythroid differentiation factor)
- RCN1 (reticulocalbin 1)
- CRK (CRK proto-oncogene, adaptor protein)
- MALL (mal, T cell differentiation protein like)
- PLAC8 (placenta associated 8)
- ALDH1A2 (aldehyde dehydrogenase 1 family member A2)
- CD47 (CD47 molecule)
- ESD (esterase D)
- RPS4Y1 (ribosomal protein S4 Y-linked 1)
- NETO2 (neuropilin and tolloid like 2)
- DDX3Y (DEAD-box helicase 3 Y-linked)
- ITFG1 (integrin alpha FG-GAP repeat containing 1)
- NDUFC1 (NADH:ubiquinone oxidoreductase subunit C1)
- ETV5 (ETS variant transcription factor 5)
- FXYD5 (FXYD domain containing ion transport regulator 5)
- SET (SET nuclear proto-oncogene)
- HOXB7 (homeobox B7)
- RELN (reelin)
- CDK1 (cyclin dependent kinase 1)
- MAGEA3 (MAGE family member A3)
